cyclophosphamide mus musculus gpl13209 gse27421 chdir
Mus musculus, Enrichr library Drug Perturbations from GEO 2014

Study: GSE27421
Set type: genes differentially expressed after treatment with a drug or compound
Resource: http://www.ncbi.nlm.nih.gov/geo/

Up-regulated or higher (96):
- Abhd4 (abhydrolase domain containing 4)
- Ccr9 (C-C motif chemokine receptor 9)
- Actb (actin, beta)
- Actg1 (actin, gamma, cytoplasmic 1)
- Adamdec1 (ADAM-like, decysin 1)
- Adgre1 (adhesion G protein-coupled receptor E1)
- Adora2a (adenosine A2a receptor)
- Amotl2 (angiomotin-like 2)
- Ankrd33b (ankyrin repeat domain 33B)
- Antxr2 (anthrax toxin receptor 2)
- Anxa4 (annexin A4)
- Bglap (bone gamma carboxyglutamate protein)
- Btf3l4 (basic transcription factor 3-like 4)
- C1qb (complement component 1, q subcomponent, beta polypeptide)
- C1qtnf6 (C1q and tumor necrosis factor related protein 6)
- Ccdc91 (coiled-coil domain containing 91)
- Ccndbp1 (cyclin D-type binding-protein 1)
- Cd22 (CD22 antigen)
- Clca1 (chloride channel accessory 1)
- Cmtm6 (CKLF-like MARVEL transmembrane domain containing 6)
- Comp (cartilage oligomeric matrix protein)
- Csf3r (colony stimulating factor 3 receptor)
- Cyp4f18 (cytochrome P450, family 4, subfamily f, polypeptide 18)
- Daw1 (dynein assembly factor with WDR repeat domains 1)
- Dazap2 (DAZ associated protein 2)
- Dcaf12 (DDB1 and CUL4 associated factor 12)
- Ddit4 (DNA-damage-inducible transcript 4)
- Dus4l (dihydrouridine synthase 4 like)
- Epsti1 (epithelial stromal interaction 1)
- Fam131b (family with sequence similarity 131, member B)
- Fap (fibroblast activation protein)
- Fgfbp3 (fibroblast growth factor binding protein 3)
- Fhl1 (four and a half LIM domains 1)
- Fibin (fin bud initiation factor homolog (zebrafish))
- Frmd4b (FERM domain containing 4B)
- Fuca1 (fucosidase, alpha-L- 1, tissue)
- Fut1 (fucosyltransferase 1)
- Fxyd6 (FXYD domain-containing ion transport regulator 6)
- H2-Aa (histocompatibility 2, class II antigen A, alpha)
- H2-M9 (histocompatibility 2, M region locus 9)
- Hbb-bh1 (hemoglobin Z, beta-like embryonic chain)
- Ifi44 (interferon-induced protein 44)
- Il17ra (interleukin 17 receptor A)
- Il1b (interleukin 1 beta)
- Il1rn (interleukin 1 receptor antagonist)
- Iqgap1 (IQ motif containing GTPase activating protein 1)
- Isca1 (iron-sulfur cluster assembly 1)
- Itm2a (integral membrane protein 2A)
- Kcnb1 (potassium voltage gated channel, Shab-related subfamily, member 1)
- Klk11 (kallikrein related-peptidase 11)
- Klk1b5 (kallikrein 1-related peptidase b5)
- Lce1a1 (late cornified envelope 1A1)
- Lrg1 (leucine-rich alpha-2-glycoprotein 1)
- Mbl1 (mannose-binding lectin (protein A) 1)
- Msl1 (male specific lethal 1)
- Mtif3 (mitochondrial translational initiation factor 3)
- Mustn1 (musculoskeletal, embryonic nuclear protein 1)
- Oasl2 (2'-5' oligoadenylate synthetase-like 2)
- Or8g37 (olfactory receptor family 8 subfamily G member 37)
- Paqr4 (progestin and adipoQ receptor family member IV)
- Pdcd4 (programmed cell death 4)
- Pdia3 (protein disulfide isomerase associated 3)
- Pfdn1 (prefoldin 1)
- Pi16 (peptidase inhibitor 16)
- Pidd1 (p53 induced death domain protein 1)
- Pinx1 (PIN2/TERF1 interacting, telomerase inhibitor 1)
- Pkdrej (polycystin (PKD) family receptor for egg jelly)
- Pla2g7 (phospholipase A2, group VII (platelet-activating factor acetylhydrolase, plasma))
- Rab31 (RAB31, member RAS oncogene family)
- Rbm18 (RNA binding motif protein 18)
- Rnf11 (ring finger protein 11)
- Rnf32 (ring finger protein 32)
- S1pr2 (sphingosine-1-phosphate receptor 2)
- Sardh (sarcosine dehydrogenase)
- Sec31a (SEC31 homolog A, COPII coat complex component)
- Sema4d (sema domain, immunoglobulin domain (Ig), transmembrane domain (TM) and short cytoplasmic domain, (semaphorin) 4D)
- Serpina1a (serine (or cysteine) peptidase inhibitor, clade A, member 1A)
- Shisa5 (shisa family member 5)
- Slc37a2 (solute carrier family 37 (glycerol-3-phosphate transporter), member 2)
- Slc40a1 (solute carrier family 40 (iron-regulated transporter), member 1)
- Slfn3 (schlafen 3)
- Slfn4 (schlafen 4)
- Smox (spermine oxidase)
- Speer1h (spermatogenesis associated glutamate (E)-rich protein 1H)
- Stimate (STIM activating enhancer)
- Sult2b1 (sulfotransferase family, cytosolic, 2B, member 1)
- Syt9 (synaptotagmin IX)
- Thumpd1 (THUMP domain containing 1)
- Tmem176a (transmembrane protein 176A)
- Triobp (TRIO and F-actin binding protein)
- Txnip (thioredoxin interacting protein)
- Ube2l6 (ubiquitin-conjugating enzyme E2L 6)
- Ube2r2 (ubiquitin-conjugating enzyme E2R 2)
- Ucp2 (uncoupling protein 2 (mitochondrial, proton carrier))
- Vav2 (vav guanine nucleotide exchange factor 2)
- Ypel3 (yippee like 3)

Down-regulated or lower (100):
- 2300009A05Rik (RIKEN cDNA 2300009A05 gene)
- Aco1 (aconitase 1)
- Actn2 (actinin alpha 2)
- Anapc16 (anaphase promoting complex subunit 16)
- Anp32b (acidic nuclear phosphoprotein 32 family member B)
- Arsb (arylsulfatase B)
- Atp5f1d (ATP synthase F1 subunit delta)
- Atp5mc2 (ATP synthase membrane subunit c locus 2)
- Bacc1 (BPTF associated chromatin complex component 1)
- BC003965
- Bcas2 (BCAS2 pre-mRNA processing factor)
- Bccip (BRCA2 and CDKN1A interacting protein)
- Btnl10 (butyrophilin-like 10)
- C1galt1c1 (C1GALT1-specific chaperone 1)
- Camsap3 (calmodulin regulated spectrin-associated protein family, member 3)
- Cd99 (CD99 antigen)
- Cdc42ep3 (CDC42 effector protein 3)
- Cdk1 (cyclin dependent kinase 1)
- Cenpk (centromere protein K)
- Cks2 (CDC28 protein kinase regulatory subunit 2)
- Cngb3 (cyclic nucleotide gated channel beta 3)
- Cnn3 (calponin 3, acidic)
- Cox5a (cytochrome c oxidase subunit 5A)
- Cox6a1 (cytochrome c oxidase subunit 6A1)
- Cox6b1 (cytochrome c oxidase, subunit 6B1)
- Cox8a (cytochrome c oxidase subunit 8A)
- Cyc1 (cytochrome c-1)
- Ddt (D-dopachrome tautomerase)
- Defb11 (defensin beta 11)
- Dek (DEK proto-oncogene)
- Depdc1a (DEP domain containing 1a)
- Dhx36 (DEAH-box helicase 36)
- Dpm3 (dolichyl-phosphate mannosyltransferase polypeptide 3)
- Dut (deoxyuridine triphosphatase)
- Ect2 (epithelial cell transforming 2)
- Eif3k (eukaryotic translation initiation factor 3, subunit K)
- Ero1a (endoplasmic reticulum oxidoreductase 1 alpha)
- Esco2 (establishment of sister chromatid cohesion N-acetyltransferase 2)
- F13a1 (coagulation factor XIII, A1 subunit)
- Fcho1 (FCH domain only 1)
- Gin1 (gypsy retrotransposon integrase 1)
- Gng5 (G protein subunit gamma 5)
- Gpx1 (glutathione peroxidase 1)
- Gulp1 (GULP, engulfment adaptor PTB domain containing 1)
- H2ax (H2A.X variant histone)
- Hint1 (histidine triad nucleotide binding protein 1)
- Hmgb3 (high mobility group box 3)
- Hnrnpr (heterogeneous nuclear ribonucleoprotein R)
- Iigp1 (interferon inducible GTPase 1)
- Krt84 (keratin 84)
- Krtcap2 (keratinocyte associated protein 2)
- Lsm4 (LSM4 homolog, U6 small nuclear RNA and mRNA degradation associated)
- Mc4r (melanocortin 4 receptor)
- Med28 (mediator complex subunit 28)
- Mrpl52 (mitochondrial ribosomal protein L52)
- Ms4a6b (membrane-spanning 4-domains, subfamily A, member 6B)
- Naa38 (N(alpha)-acetyltransferase 38, NatC auxiliary subunit)
- Ndufa5 (NADH:ubiquinone oxidoreductase subunit A5)
- Ndufb2 (NADH:ubiquinone oxidoreductase subunit B2)
- Ndufb4 (NADH:ubiquinone oxidoreductase subunit B4)
- Ndufc2 (NADH:ubiquinone oxidoreductase subunit C2)
- Ndufs7 (NADH:ubiquinone oxidoreductase core subunit S7)
- Ndufv2 (NADH:ubiquinone oxidoreductase core subunit V2)
- Nrarp (Notch-regulated ankyrin repeat protein)
- Nudt21 (nudix hydrolase 21)
- Nup37 (nucleoporin 37)
- Park7 (Parkinson disease (autosomal recessive, early onset) 7)
- Pcbd2 (pterin 4 alpha carbinolamine dehydratase/dimerization cofactor of hepatocyte nuclear factor 1 alpha (TCF1) 2)
- Pcdh8 (protocadherin 8)
- Pcna (proliferating cell nuclear antigen)
- Pgam1 (phosphoglycerate mutase 1)
- Plac8 (placenta-specific 8)
- Prdx4 (peroxiredoxin 4)
- Psip1 (PC4 and SFRS1 interacting protein 1)
- Psmb10 (proteasome (prosome, macropain) subunit, beta type 10)
- Ran (RAN, member RAS oncogene family)
- Rnf6 (ring finger protein (C3H2C3 type) 6)
- Rpa3 (replication protein A3)
- Rpl13a (ribosomal protein L13A)
- Rps14 (ribosomal protein S14)
- Rps18 (ribosomal protein S18)
- Sarnp (SAP domain containing ribonucleoprotein)
- Sec11c (SEC11 homolog C, signal peptidase complex subunit)
- Slc1a5 (solute carrier family 1 (neutral amino acid transporter), member 5)
- Slc22a21 (solute carrier family 22 (organic cation transporter), member 21)
- Smc4 (structural maintenance of chromosomes 4)
- Snrpd1 (small nuclear ribonucleoprotein D1)
- Snrpe (small nuclear ribonucleoprotein E)
- Spcs1 (signal peptidase complex subunit 1 homolog (S. cerevisiae))
- Srsf2 (serine and arginine-rich splicing factor 2)
- Sumo1 (small ubiquitin-like modifier 1)
- Tmem14c (transmembrane protein 14C)
- Tmem216 (transmembrane protein 216)
- Tnfsf13 (tumor necrosis factor (ligand) superfamily, member 13)
- Tomm20 (translocase of outer mitochondrial membrane 20)
- Tomm6 (translocase of outer mitochondrial membrane 6)
- Ube2v2 (ubiquitin-conjugating enzyme E2 variant 2)
- Vpreb3 (V-set pre-B cell surrogate light chain 3)
- Wdr31 (WD repeat domain 31)
- Zcrb1 (zinc finger CCHC-type and RNA binding motif 1)
